BRD-K24748087
Homo sapiens, Harmonizome dataset LINCS L1000 CMAP Chemical Perturbation Consensus Signatures

Set type: small molecule perturbation
Association: gene-small molecule associations by differential expression of gene following small molecule perturbation
Measurement: gene expression by L1000 assay

Increased expression (259):
SLC1A3, RHOH, HOPX, ULK4, DNAH3, RPLP2, EOLA2-DT, CES1, SLC1A2, ARAP2, APOC2, RPL35, FGA, FAU, GPR183, STK17B, GREB1L, CYP2C9, TRAT1, ERC1, HERC3, CCR7, PTCD2, XYLT1, ADH1B,
APOC1, IVL, FMO3, PEX5, SCN10A, HYAL1, PLA2G10, MS4A1, ZBTB43, ATP2B3, PHAF1, PTPN22, OGG1, SLC43A3, FOXN3-AS2, CCL21, SLAMF7, LST1, ACVR2B, TNFRSF17, CYBA, FA2H, ZBTB16, C7, AKR1C2,
PACC1, SLC6A15, PALLD, TAF1, OLAH, SLC19A4P, IL18, SERPING1, GPER1, MARK4, FNBP1, CAPN10, ATP7A, P2RY10, PSG4, TNF, SIGLEC15, SNTB1, CD8A, RITA1, RPS16, MZB1, KLK7, ANO10, POU2AF1,
G6PC2, CYBB, C3, HLA-DRB1, CD33, NKAPD1, CUEDC1, USP25, ACSBG1, GLRX, CCL19, TP53BP2, ATXN8OS, LGI1, CSF1R, CDKN2A, LY86, S100P, CEBPB, UBA52, CST8, CD84, CYTIP, CLEC2D, LY6D,
CCDC69, PPARA, CD101, CAMLG, APOA2, FYN, CD69, KCNC1, RGS10, RALGPS2, CD3G, ERO1A, ST3GAL4, DZANK1, FXYD1, ADAM28, SSR4, CCL11, DESI1, CBLB, RPL24, PDZD8, TACR3, FGG, CD27,
SORBS1, FHL3, RPGR, GNA15, AKAP6, LCE2B, NCOA2, PLN, RNF115, APOB, ZSWIM1, KCNA2, TSPY1, SPACA9, RASGRP1, OSBPL3, ZNF277, RAP2C, SCNM1, TBR1, RPS21, RACK1, ELL2, SPP2, TMEM212,
TBC1D9B, KIF24, RPL14, ENTREP3, NOP53, RPL29, BAALC, RAB6B, EPHB6, NEFM, PRELP, KLF15, SLC6A14, TALDO1, APOE, PCDHGA10, EVI2A, KHDRBS2, CSF2RA, IFI30, HSPB6, IL37, TGIF2, TM4SF4, YBX3,
TCHH, RPL36, ZNF79, MS4A5, SH3GL3, CCR6, KRT9, CPS1, ITGB8, IGBP1, TMEM258, RAB4A, RBM41, DHX32, MAPK6, FOXA2, CD48, PRKG1, NINJ2, NT5M, AKR1C1, CYP27A1, BFSP2, HLA-DRA, KYAT1,
NRL, PGLYRP4, GATA2, PMPCA, STMN2, PYGM, TMBIM1, C22orf46P, CTSE, SUGCT, HPSE, MOCS3, LAX1, PTPN7, RARRES2, TLR7, ANKRD28, AGMAT, HINT1, DMAC2, GAN, GVINP1, TTYH1, ZIC1, RPL13,
CHST4, TNFRSF9, CD2, CCL20, PDE4DIP, KRT2, CA6, ORM1, GNAO1, TEAD3, RPL8, TEKT2, CD82, SH3PXD2A, LMO3, PARVA, SLC39A2, FN1, FUT2, PLEKHO2, SNX1, SSUH2, TRIM31, CFAP70, PDE4D,
MTNR1B, CD86, PDGFRB, SP140, NDUFAF5, IRF8, AIF1, AHSG, OCA2

Decreased expression (274):
ADGRA3, TMCO1, MSRA, NDUFB2-AS1, ESM1, TRA2B, MMRN2, TRMT5, MTNAP1, SRSF3, BMX, SLC25A3, TRIM27, RPA1, FMO1, GDI2, PRR13, FAAH, PCDHA2, SRSF7, SRSF6, ALDH9A1, RAP1B, UNC13B, YBX2,
KCNA4, HMGN2, OPRD1, SNX7, G6PC3, UBE2I, RHD, HAO2, SLC16A8, KRTAP1-3, F2RL3, LDAH, SLC25A1, LARP4B, PA2G4, PTPN18, MON1B, TRIM38, UBA7, PPT1, MTMR9, NETO2, GHR, UBA5, THRA,
NFATC2IP, PTGES3, PRKD1, MRS2, GABRB3, SLC5A12, RAB17, SLC25A21, BMP6, STX4, GSPT1, TOP2A, YME1L1, CNOT4, POU4F1, SEPHS1, ACOT11, TIMELESS, CSN1S1, GHRH, XPO6, DOC2A, NOVA1, HCRTR1, FECH,
KL, FBRS, KCNK3, MLYCD, SCTR, PGLYRP1, RWDD2A, GYPB, CD83, HMG20A, CX3CL1, DGKE, TRAM2, PIMREG, PKDREJ, PCK1, GYPE, UNG, RBM22, HNRNPM, FBXL5, SLC22A6, UXS1, ACTL6A, PSMB2,
CNOT1, FUS, ACKR3, BUB3, RAB15, BTN1A1, H1-10, LUC7L, KLF11, TK1, SLCO4C1, PGRMC2, IQCC, DPEP1, HNRNPU, SUOX, MAT2A, KIAA1549L, TYMS, DGLUCY, TRHDE, BTN2A2, ADGRG6, ENPEP, ADCY10,
TECTA, ZNF268, MMP16, WTAP, UTP18, KARS1, CXCR1, THNSL1, FDFT1, CCDC181, DMP1, ARHGAP4, GCM2, OS9, NAT8B, EIF2B1, RFWD3, ZNF112, PHIP, ZNF204P, POGLUT1, KRT4, FAM86C1P, WWP2, RAG2,
VCX2, HMGN1, CENPN, GOT2, FAM111A, CDK10, DOT1L, NASP, DHX9, TSPO2, POLR2A, HMGCL, G3BP1, NFYC, LCMT2, ZNF451, CAMP, RASA1, SREK1, LRPPRC, LSG1, KLHL20, H3-3B, MICA, NLGN1,
ANGPT2, LOXL2, CDIP1, CACNA1B, TXNRD2, GLRX5, SLC4A1AP, PGAM1, TNN, TMBIM4, KIAA0040, MTHFD2, LINC01565, WRAP73, LINC00939, FOXA1, TXLNA, KRI1, SLC25A44, SYNJ2BP, PARP12, B4GALT3, CBX5, DCAF7, ABCF1,
TBC1D30, FNBP1L, ABCF3, PEX12, CD320, MAGED2, SPAG5, ACSM3, SLC13A1, POLR3B, ZBED5, FAT1, HNRNPR, CTCF, DDX5, ARG2, CADPS2, ADIRF, PAFAH2, ZDHHC17, HIRIP3, PMM2, HEATR6, AP2M1, MAK16,
TMEM39A, SLC29A3, ATF5, GALNT11, DHX16, SCAMP3, KCNH1, NUP107, HDAC1, TMEM106C, PCOLCE2, ECHS1, CHRNA10, XRCC6, DKC1, PFKFB3, NKX6-1, NPPB, XPO1, PDGFRL, CDC25B, E2F6, BCLAF1, PRPF18, PTPN13,
NAP1L2, ZNF638, HMGN4, SELE, GGA2, HNRNPH3, COPZ1, RABGGTA, SLC35F5, PCGF2, DEK, JAG2, PYCR1, DDX24, ESYT1, TAF15, TBK1, AP1G1, ACACB, ATP6V0E1, TNFSF18, RARS1, ANKRD36BP2, VSIG10
